Organism: Homo sapiens
Source: Harmonizome dataset Tahoe Therapeutics Tahoe 100M Perturbation Atlas
Set type: drug perturbation
Association: gene-drug perturbation associations by differential expression of gene following drug perturbation
Measurement: gene expression by RNA-seq

Increased expression (100):
LRCH1, VCL, SPTBN1, B4GALT5, LMO7, PTBP3, MACC1, SIPA1L2, STK24, MAN1A1, SLC12A2, SMAD3, VMP1, YAP1, RNF43, MYO1E, NRIP1, IL20RA, GPRC5A, TNFRSF21, PDZD8, DSCAM, HS2ST1, SERINC5, CYP3A5,
FZR1, GPCPD1, AREG, DNAJC15, FHL2, IMMP2L, AKAP13, ACTN4, EPHB2, RUNX1, STS, SHB, BCL2L1, SH3RF1, SNTB1, HIVEP2, ETV6, ITGA2, EREG, OCLN, TMEM51, PELI1, DPP4, DUSP10, NCOA2,
TCF7L2, TC2N, SPRED1, IFNGR1, MLPH, PLAUR, PHACTR4, FOXO3, TNFRSF10B, ERRFI1, CTNND1, TJP1, DIAPH1, ACTR3, UBAP1, ERN1, MEIS2, VEGFA, PLSCR2, EFNB2, ST14, CHST15, ANXA11, NDFIP2, ZBTB43,
RNF19A, CCNL1, ITGA3, ARHGEF12, WWOX, CDC42BPA, KIAA1217, MCTP1, CEMIP2, TTC39B, TRERF1, CPEB4, VPS37B, GAREM1, SPRED2, SUSD1, PLEKHA1, SMAD5, CD46, MAP3K1, PLCB1, ELF3, NCOR2, RHPN2, HNRNPA2B1

Decreased expression (100):
- MBNL2 (muscleblind like splicing regulator 2)
- TPT1 (tumor protein, translationally-controlled 1)
- HSP90B1 (heat shock protein 90 beta family member 1)
- HSPA5 (heat shock protein family A (Hsp70) member 5)
- PARP14 (poly(ADP-ribose) polymerase family member 14)
- EPSTI1 (epithelial stromal interaction 1)
- PTMA (prothymosin alpha)
- B2M (beta-2-microglobulin)
- GMDS (GDP-mannose 4,6-dehydratase)
- GAPDH (glyceraldehyde-3-phosphate dehydrogenase)
- GOLGB1 (golgin B1)
- RRBP1 (ribosome binding protein 1)
- GCLC (glutamate-cysteine ligase catalytic subunit)
- LYZ (lysozyme)
- ZMYND8 (zinc finger MYND-type containing 8)
- FNDC3A (fibronectin type III domain containing 3A)
- SCD (stearoyl-CoA desaturase)
- HLA-B (major histocompatibility complex, class I, B)
- ZKSCAN1 (zinc finger with KRAB and SCAN domains 1)
- GFPT1 (glutamine--fructose-6-phosphate transaminase 1)
- PDIA3 (protein disulfide isomerase family A member 3)
- AHI1 (Abelson helper integration site 1)
- SP100 (SP100 nuclear body protein)
- RNF213 (ring finger protein 213)
- NPSR1 (neuropeptide S receptor 1)
- RIGI (RNA sensor RIG-I)
- CANX (calnexin)
- BTBD9 (BTB domain containing 9)
- AP3B1 (adaptor related protein complex 3 subunit beta 1)
- FTL (ferritin light chain)
- STAT1 (signal transducer and activator of transcription 1)
- IFI27 (interferon alpha inducible protein 27)
- PLA2G2A (phospholipase A2 group IIA)
- ANKHD1 (ankyrin repeat and KH domain containing 1)
- ENO1 (enolase 1)
- EGLN3 (egl-9 family hypoxia inducible factor 3)
- NT5C3A (5'-nucleotidase, cytosolic IIIA)
- FNDC3B (fibronectin type III domain containing 3B)
- MX2 (MX dynamin like GTPase 2)
- MORF4L2 (mortality factor 4 like 2)
- PHF3 (PHD finger protein 3)
- MUC20 (mucin 20, cell surface associated)
- AGR2 (anterior gradient 2, protein disulphide isomerase family member)
- ARHGAP26 (Rho GTPase activating protein 26)
- PATJ (PATJ crumbs cell polarity complex component)
- HDLBP (high density lipoprotein binding protein)
- P4HB (prolyl 4-hydroxylase subunit beta)
- RPL34 (ribosomal protein L34)
- LMAN1 (lectin, mannose binding 1)
- SEC24D (SEC24 homolog D, COPII component)
- XAF1 (XIAP associated factor 1)
- TTC3 (tetratricopeptide repeat domain 3)
- IFIT3 (interferon induced protein with tetratricopeptide repeats 3)
- RPS6 (ribosomal protein S6)
- CALR (calreticulin)
- HLA-E (major histocompatibility complex, class I, E)
- UBC (ubiquitin C)
- DNAJC3 (DnaJ heat shock protein family (Hsp40) member C3)
- HM13 (histocompatibility minor 13)
- H1-0 (H1.0 linker histone)
- SQSTM1 (sequestosome 1)
- RAB7A (RAB7A, member RAS oncogene family)
- P4HA1 (prolyl 4-hydroxylase subunit alpha 1)
- MT2A (metallothionein 2A)
- ATP1B1 (ATPase Na+/K+ transporting subunit beta 1)
- RPL35A (ribosomal protein L35a)
- PKM (pyruvate kinase M1/2)
- SEC31A (SEC31 homolog A, COPII component)
- CSTB (cystatin B)
- EIF1 (eukaryotic translation initiation factor 1)
- ASH1L (ASH1 like histone lysine methyltransferase)
- TMSB10 (thymosin beta 10)
- RPL19 (ribosomal protein L19)
- WDR45B (WD repeat domain 45B)
- PARP4 (poly(ADP-ribose) polymerase family member 4)
- CSTPP1 (centriolar satellite-associated tubulin polyglutamylase complex regulator 1)
- MPHOSPH8 (M-phase phosphoprotein 8)
- PDIA4 (protein disulfide isomerase family A member 4)
- IRF1 (interferon regulatory factor 1)
- MON2 (MON2 regulator of endosome-to-Golgi trafficking)
- NDRG1 (N-myc downstream regulated 1)
- NEDD9 (neural precursor cell expressed, developmentally down-regulated 9)
- UBR2 (ubiquitin protein ligase E3 component n-recognin 2)
- EGR1 (early growth response 1)
- PDIA6 (protein disulfide isomerase family A member 6)
- GOLGA4 (golgin A4)
- TSHZ2 (teashirt zinc finger homeobox 2)
- GOLGA3 (golgin A3)
- LOC102724023 (glutamine amidotransferase class 1 domain containing 3B)
- PGK1 (phosphoglycerate kinase 1)
- RAB6A (RAB6A, member RAS oncogene family)
- VDAC1 (voltage dependent anion channel 1)
- RPL11 (ribosomal protein L11)
- RAB1A (RAB1A, member RAS oncogene family)
- PERP (p53 apoptosis effector related to PMP22)
- PRRC2C (proline rich coiled-coil 2C)
- B3GALT5 (beta-1,3-galactosyltransferase 5)
- GNAS (GNAS complex locus)
- SSR2 (signal sequence receptor subunit 2)
- ERC2 (ELKS/RAB6-interacting/CAST family member 2)

Gene list: Brimonidine_COLO 205
Brimonidine perturbation in COLO 205 cell line (Tahoe Therapeutics)
